LJP009 HT29 24H-regorafenib-3.33
Homo sapiens, Enrichr library LINCS L1000 Chem Pert

Set type: genes differentially expressed after treatment with a drug or compound
Resource: https://clue.io/

Up-regulated or higher (36):
- ADD3 (adducin 3)
- AIF1 (allograft inflammatory factor 1)
- ALDH2 (aldehyde dehydrogenase 2 family member)
- ALDH7A1 (aldehyde dehydrogenase 7 family member A1)
- BEX4 (brain expressed X-linked 4)
- CD24 (CD24 molecule)
- EMX2 (empty spiracles homeobox 2)
- ENPP2 (ectonucleotide pyrophosphatase/phosphodiesterase 2)
- IQGAP1 (IQ motif containing GTPase activating protein 1)
- IRS2 (insulin receptor substrate 2)
- ITFG1 (integrin alpha FG-GAP repeat containing 1)
- ITGB2 (integrin subunit beta 2)
- LAMP2 (lysosome associated membrane protein 2)
- LDOC1 (LDOC1 regulator of NFKB signaling)
- LITAF (lipopolysaccharide induced TNF factor)
- LY75 (lymphocyte antigen 75)
- MATN2 (matrilin 2)
- NMRK1 (nicotinamide riboside kinase 1)
- NREP (neuronal regeneration related protein)
- NUPR1 (nuclear protein 1, transcriptional regulator)
- PBLD (phenazine biosynthesis like protein domain containing)
- PCP4 (Purkinje cell protein 4)
- PECR (peroxisomal trans-2-enoyl-CoA reductase)
- PRUNE2 (prune homolog 2 with BCH domain)
- PTPRC (protein tyrosine phosphatase receptor type C)
- PTX3 (pentraxin 3)
- RGS5 (regulator of G protein signaling 5)
- SAMSN1 (SAM domain, SH3 domain and nuclear localization signals 1)
- SCG2 (secretogranin II)
- SELENBP1 (selenium binding protein 1)
- SPINT2 (serine peptidase inhibitor, Kunitz type 2)
- SST (somatostatin)
- TPD52L1 (TPD52 like 1)
- TRIM22 (tripartite motif containing 22)
- TST (thiosulfate sulfurtransferase)
- YPEL5 (yippee like 5)

Down-regulated or lower (47):
- ACD (ACD shelterin complex subunit and telomerase recruitment factor)
- ALDH1A3 (aldehyde dehydrogenase 1 family member A3)
- APOD (apolipoprotein D)
- ASPH (aspartate beta-hydroxylase)
- ASPN (asporin)
- CAV1 (caveolin 1)
- CCL18 (C-C motif chemokine ligand 18)
- COL10A1 (collagen type X alpha 1 chain)
- COL11A1 (collagen type XI alpha 1 chain)
- COL1A2 (collagen type I alpha 2 chain)
- COL3A1 (collagen type III alpha 1 chain)
- CTSK (cathepsin K)
- CYTL1 (cytokine like 1)
- DLX2 (distal-less homeobox 2)
- DST (dystonin)
- ECM1 (extracellular matrix protein 1)
- EGR1 (early growth response 1)
- EGR2 (early growth response 2)
- EGR3 (early growth response 3)
- EMP1 (epithelial membrane protein 1)
- FASN (fatty acid synthase)
- FN1 (fibronectin 1)
- FOSL1 (FOS like 1, AP-1 transcription factor subunit)
- GLA (galactosidase alpha)
- GPRC5A (G protein-coupled receptor class C group 5 member A)
- IPO13 (importin 13)
- ITGB1BP1 (integrin subunit beta 1 binding protein 1)
- KLK10 (kallikrein related peptidase 10)
- KLK11 (kallikrein related peptidase 11)
- KYNU (kynureninase)
- NGRN (neugrin, neurite outgrowth associated)
- NQO1 (NAD(P)H quinone dehydrogenase 1)
- NUAK1 (NUAK family kinase 1)
- PHLDA1 (pleckstrin homology like domain family A member 1)
- PHLDA2 (pleckstrin homology like domain family A member 2)
- PIP (prolactin induced protein)
- POSTN (periostin)
- RELN (reelin)
- RUNX1T1 (RUNX1 partner transcriptional co-repressor 1)
- SERPINF1 (serpin family F member 1)
- SLC12A2 (solute carrier family 12 member 2)
- SLC39A6 (solute carrier family 39 member 6)
- SOX9 (SRY-box transcription factor 9)
- SRSF6 (serine and arginine rich splicing factor 6)
- TGFB1 (transforming growth factor beta 1)
- TIPARP (TCDD inducible poly(ADP-ribose) polymerase)
- UGDH (UDP-glucose 6-dehydrogenase)
